Organism: Homo sapiens
Source: Enrichr library LINCS L1000 Chem Pert
Set type: genes differentially expressed after treatment with a drug or compound
Resource: https://clue.io/

Up-regulated or higher (52):
- AASS (aminoadipate-semialdehyde synthase)
- ABAT (4-aminobutyrate aminotransferase)
- ABCA1 (ATP binding cassette subfamily A member 1)
- ACAA2 (acetyl-CoA acyltransferase 2)
- ADCY2 (adenylate cyclase 2)
- ADH5 (alcohol dehydrogenase 5 (class III), chi polypeptide)
- ALDOB (aldolase, fructose-bisphosphate B)
- APBB2 (amyloid beta precursor protein binding family B member 2)
- ASRGL1 (asparaginase and isoaspartyl peptidase 1)
- BNC2 (basonuclin zinc finger protein 2)
- C2CD5 (C2 calcium dependent domain containing 5)
- CBLL1 (Cbl proto-oncogene like 1)
- CCL25 (C-C motif chemokine ligand 25)
- CD81 (CD81 molecule)
- CDH3 (cadherin 3)
- CDHR1 (cadherin related family member 1)
- CLCNKB (chloride voltage-gated channel Kb)
- CLDN7 (claudin 7)
- CLN3 (CLN3 lysosomal/endosomal transmembrane protein, battenin)
- CPA4 (carboxypeptidase A4)
- DICER1 (dicer 1, ribonuclease III)
- EDA (ectodysplasin A)
- EMILIN1 (elastin microfibril interfacer 1)
- EP300 (EP300 lysine acetyltransferase)
- ERGIC3 (ERGIC and golgi 3)
- ERLIN1 (ER lipid raft associated 1)
- FH (fumarate hydratase)
- GABRB3 (gamma-aminobutyric acid type A receptor subunit beta3)
- GPR22 (G protein-coupled receptor 22)
- HEMK1 (HemK methyltransferase 1, mitochondrial release factors N(5)-glutamine)
- HOXD9 (homeobox D9)
- HSP90B1 (heat shock protein 90 beta family member 1)
- HSPH1 (heat shock protein family H (Hsp110) member 1)
- IL16 (interleukin 16)
- INVS (inversin)
- KCND3 (potassium voltage-gated channel subfamily D member 3)
- KIRREL1 (kirre like nephrin family adhesion molecule 1)
- LAMA3 (laminin subunit alpha 3)
- LOC100170939
- MBNL2 (muscleblind like splicing regulator 2)
- MELK (maternal embryonic leucine zipper kinase)
- METTL4 (methyltransferase 4, N6-adenosine)
- NFATC3 (nuclear factor of activated T cells 3)
- NOC2L (NOC2 like nucleolar associated transcriptional repressor)
- PIGH (phosphatidylinositol glycan anchor biosynthesis class H)
- PRR5 (proline rich 5)
- PTK2B (protein tyrosine kinase 2 beta)
- RNF34 (ring finger protein 34)
- RPAP1 (RNA polymerase II associated protein 1)
- SPEN (spen family transcriptional repressor)
- SYNGR3 (synaptogyrin 3)
- ZNF586 (zinc finger protein 586)

Down-regulated or lower (21):
- ADAM20 (ADAM metallopeptidase domain 20)
- ADAMTS7 (ADAM metallopeptidase with thrombospondin type 1 motif 7)
- ALDH9A1 (aldehyde dehydrogenase 9 family member A1)
- ATP2B2 (ATPase plasma membrane Ca2+ transporting 2)
- CDC25B (cell division cycle 25B)
- DGCR6L (DiGeorge syndrome critical region gene 6 like)
- KCNJ16 (potassium inwardly rectifying channel subfamily J member 16)
- NPAS1 (neuronal PAS domain protein 1)
- NRXN2 (neurexin 2)
- NUMA1 (nuclear mitotic apparatus protein 1)
- PLEKHH3 (pleckstrin homology, MyTH4 and FERM domain containing H3)
- PLSCR2 (phospholipid scramblase 2)
- PREPL (prolyl endopeptidase like)
- RFX1 (regulatory factor X1)
- RNASEH2A (ribonuclease H2 subunit A)
- SLC29A1 (solute carrier family 29 member 1 (Augustine blood group))
- SLC30A10 (solute carrier family 30 member 10)
- SLC38A6 (solute carrier family 38 member 6)
- SNAPC3 (small nuclear RNA activating complex polypeptide 3)
- TP53BP1 (tumor protein p53 binding protein 1)
- YRDC (yrdC N6-threonylcarbamoyltransferase domain containing)

Set: CPC014 MCF7 6H-k784-3188-10.0
